Gene list: Gallic acid_SW1417
Species: Homo sapiens
Database: Harmonizome dataset Tahoe Therapeutics Tahoe 100M Perturbation Atlas
Description: Gallic acid perturbation in SW1417 cell line (Tahoe Therapeutics)
Set type: drug perturbation
Association: gene-drug perturbation associations by differential expression of gene following drug perturbation
Measurement: gene expression by RNA-seq

Increased expression (100):
HSP90AB1 BCL2L1 CTNNB1 FAT1 PPP1R15A SLC2A1 EEF2 AHNAK NPM1 DSPP HSPA8 PCBP2 RPL3 DNAJC5 MYH9 SPTBN1 RPS3 POTEF RPS12 APLP2 FTH1 MACC1 LDHA SET HNRNPA1
EIF4B MYL6 OSBPL10 PABPC1 DIAPH1 ARHGAP42 ANXA11 MACF1 ENO1 ACTG1 TPM3 BCL9L KMT2C EIF3A RPS2 RPL4 TXNIP DPY19L1 SEMA3B IPO7 B2M YAP1 MCL1 ARHGEF12 ELF3
YWHAG USP9X PLEC EEF1A1 HSPD1 ITGA6 CEMIP PMEPA1 NEBL TMF1 HIVEP2 HNRNPU BRD2 HSP90B1 CALR NFE2L1 KTN1 RPL37A HSP90AA1 TMEM41B MED13L EIF4G2 MAN1A1 FAM120A VMP1
SRRM2 PTPN1 SF3A1 P4HB USH1C DCUN1D3 GCLC HSPA9 RALGAPA2 FLNA EGLN1 GOLGB1 ITPR3 HNRNPR VEGFA EIF4G1 ADAM19 CTNND1 TXNRD1 NHSL1 HYOU1 MYOF HNRNPUL2 MKRN1 SNRNP200

Decreased expression (100):
- PTMA (prothymosin alpha)
- H1-0 (H1.0 linker histone)
- TMSB10 (thymosin beta 10)
- IER3 (immediate early response 3)
- CCND1 (cyclin D1)
- GNAS (GNAS complex locus)
- RPS21 (ribosomal protein S21)
- TMEM123 (transmembrane protein 123)
- MAML2 (mastermind like transcriptional coactivator 2)
- TPT1 (tumor protein, translationally-controlled 1)
- ARL6IP1 (ARL6 interacting reticulophagy regulator 1)
- GAPDH (glyceraldehyde-3-phosphate dehydrogenase)
- HSPA5 (heat shock protein family A (Hsp70) member 5)
- KDM3A (lysine demethylase 3A)
- FRMD5 (FERM domain containing 5)
- RPS24 (ribosomal protein S24)
- DLG1 (discs large MAGUK scaffold protein 1)
- NFAT5 (nuclear factor of activated T cells 5)
- SLC38A1 (solute carrier family 38 member 1)
- EGR1 (early growth response 1)
- SCD (stearoyl-CoA desaturase)
- RPL35A (ribosomal protein L35a)
- TAF1D (TATA-box binding protein associated factor, RNA polymerase I subunit D)
- S100A10 (S100 calcium binding protein A10)
- WSB1 (WD repeat and SOCS box containing 1)
- STAU1 (staufen double-stranded RNA binding protein 1)
- GMDS (GDP-mannose 4,6-dehydratase)
- ZMYND8 (zinc finger MYND-type containing 8)
- RBM39 (RNA binding motif protein 39)
- RPS6 (ribosomal protein S6)
- RPL32 (ribosomal protein L32)
- RPL28 (ribosomal protein L28)
- FUS (FUS DNA/RNA binding protein)
- ARID4B (AT-rich interaction domain 4B)
- TRA2A (transformer 2 alpha homolog)
- CALM2 (calmodulin 2)
- SLC20A2 (solute carrier family 20 member 2)
- NF1 (neurofibromin 1)
- ZC3HAV1 (zinc finger CCCH-type containing, antiviral 1)
- RAD21 (RAD21 cohesin complex component)
- IRF2BP2 (interferon regulatory factor 2 binding protein 2)
- CTSD (cathepsin D)
- HMGB1 (high mobility group box 1)
- RPL34 (ribosomal protein L34)
- YWHAB (tyrosine 3-monooxygenase/tryptophan 5-monooxygenase activation protein beta)
- PERP (p53 apoptosis effector related to PMP22)
- MKLN1 (muskelin 1)
- NDFIP1 (Nedd4 family interacting protein 1)
- SERINC5 (serine incorporator 5)
- HMGA1 (high mobility group AT-hook 1)
- ARHGAP12 (Rho GTPase activating protein 12)
- ANKHD1 (ankyrin repeat and KH domain containing 1)
- RPL8 (ribosomal protein L8)
- THOC2 (THO complex subunit 2)
- NUCKS1 (nuclear casein kinase and cyclin dependent kinase substrate 1)
- PTPRK (protein tyrosine phosphatase receptor type K)
- IFIH1 (interferon induced with helicase C domain 1)
- SLC38A2 (solute carrier family 38 member 2)
- EHBP1 (EH domain binding protein 1)
- H3-3B (H3.3 histone B)
- SLC25A36 (solute carrier family 25 member 36)
- CUX1 (cut like homeobox 1)
- RAB7A (RAB7A, member RAS oncogene family)
- NFIA (nuclear factor I A)
- ZNFX1 (zinc finger NFX1-type containing 1)
- ABTB2 (ankyrin repeat and BTB domain containing 2)
- SLC20A1 (solute carrier family 20 member 1)
- IARS1 (isoleucyl-tRNA synthetase 1)
- ARFGEF2 (ARF guanine nucleotide exchange factor 2)
- HNRNPA2B1 (heterogeneous nuclear ribonucleoprotein A2/B1)
- LLGL2 (LLGL scribble cell polarity complex component 2)
- RAB1A (RAB1A, member RAS oncogene family)
- MAP4 (microtubule associated protein 4)
- NUFIP2 (nuclear FMR1 interacting protein 2)
- RPS5 (ribosomal protein S5)
- RHEB (Ras homolog, mTORC1 binding)
- OXSR1 (oxidative stress responsive kinase 1)
- CBL (Cbl proto-oncogene)
- PLSCR1 (phospholipid scramblase 1)
- ERO1A (endoplasmic reticulum oxidoreductase 1 alpha)
- SENP5 (SUMO specific peptidase 5)
- UBE2I (ubiquitin conjugating enzyme E2 I)
- SPAG9 (sperm associated antigen 9)
- MAP1LC3B (microtubule associated protein 1 light chain 3 beta)
- VDAC1 (voltage dependent anion channel 1)
- KCNH8 (potassium voltage-gated channel subfamily H member 8)
- EMP1 (epithelial membrane protein 1)
- MX2 (MX dynamin like GTPase 2)
- COBL (cordon-bleu WH2 repeat protein)
- DEK (DEK proto-oncogene)
- VTI1A (vesicle transport through interaction with t-SNAREs 1A)
- PPDPF (pancreatic progenitor cell differentiation and proliferation factor)
- CD2AP (CD2 associated protein)
- ARF1 (ARF GTPase 1)
- SMC4 (structural maintenance of chromosomes 4)
- INTS6 (integrator complex subunit 6)
- EPS8 (EGFR pathway substrate 8, signaling adaptor)
- TUBB (tubulin beta class I)
- TCF12 (transcription factor 12)
- TRIM56 (tripartite motif containing 56)
